Gene set: Apafant
Species: Homo sapiens
Database: Enrichr library LINCS L1000 Chem Pert Consensus Sigs
Set type: genes differentially expressed after treatment with a drug or compound
Resource: https://maayanlab.cloud/sigcom-lincs/#/Download

Up-regulated or higher (248):
ACO2, ACSL1, ACSL3, ACTN1, ADARB1, ADGRA3, ADI1, ADTRP, AFF1, AGR2, AKT1, ALDH18A1, ANXA3, ARHGEF12, ARNT2, ATP1A1, ATP2A3, ATP6V0E2, ATP9A, ATRX, AZGP1, BAD, BSG, BST2, CBX1,
CCDC47, CCDC86, CCL8, CD19, CD320, CD40, CDIPT, CDK2AP1, CDS1, CHST2, CLC, CLGN, COL4A5, COL4A6, COL7A1, COPS7A, COQ2, CREB1, CRKL, CRTC3, CSGALNACT1, CTSA, CUL1, CUX1, CXCL13,
CXCL9, CYBRD1, CYFIP2, CYP4B1, DEFA4, DGCR2, DHRS11, DPP4, DTL, DVL1, EDRF1, EFNB2, EIF3B, EMP3, ENO2, EXOC7, FABP6, FAM50A, FAM8A1, FARSA, FGFR3, FKBP4, FLNA, FXYD3, FZD5,
GABRE, GALE, GALNT3, GALNT7, GANAB, GDF15, GLG1, GNA11, GOLM1, GPD1L, GPI, GTPBP1, HHEX, HIC2, HIRA, HK1, HK2, HLTF, HMOX1, HSPA9, IFRD2, IMPA2, INPP5A, ITGA6, JCHAIN,
KANK1, KANK2, KCNK3, KDM3B, KDM7A, KIF20A, KRT18, LAPTM4B, LEF1, LIMK2, LMNB2, LMO4, LRBA, LRIG1, LRP5, LRPAP1, LTBP3, LUC7L3, MAGEA12, MAGEA3, MAGEA6, MAN2A1, MARCKSL1, MBTPS1, MCAM,
MCM3, MCM5, MICALL1, MOK, MPRIP, MRPL12, MSMB, MTCL1, MTMR1, MYH9, MYLK, MYOF, NADK, NBPF10, NELL2, NFIC, NKX3-1, NOTCH2, NREP, NSMF, NUP50, NUSAP1, NXN, OGFOD3, OSBPL10,
OSMR, P4HTM, PACSIN2, PAK1, PDE8B, PDLIM4, PER3, PEX11A, PFAS, PFKP, PHACTR2, PHKA1, PIEZO1, PIGB, PILRB, PISD, PLA2G4A, PLOD2, PLXNB2, PNMA1, PPOX, PRC1, PRKCZ, PRPF19, PSCA,
PTPRF, PXDN, RAD23B, RANBP1, RASA1, RBPMS, RERE, RNASET2, RNF167, ROGDI, RRM2, S100P, SCUBE2, SDC2, SELENBP1, SFRP1, SIDT2, SLC22A5, SLC25A1, SLC39A14, SLC6A8, SMAD1, SMARCA4, SMC1A, SMCHD1,
SOCS1, SORD, SOX9, SPG11, SPOCK1, SPP1, SPTAN1, SRSF1, ST13, STAP1, STAT3, STIP1, SUN1, SUPT16H, SVIL, TATDN2, TCN1, TENT5A, TESK1, TFF1, TGFB1, TGFBI, TGFBR2, TGM2, TMEM106C,
TMEM158, TNC, TNFRSF21, TOP2A, TPI1, TRAPPC3, TUBGCP4, TUG1, TYMS, UBE2C, UBP1, UPF3B, UQCR10, USP13, USP7, UTRN, VCL, WASHC4, ZCCHC14, ZFP36L1, ZNF318, ZNF512B, ZWINT

Down-regulated or lower (242):
ABCA8, ABCB1, ACTA2, ACYP2, ADD3, ADGRL2, ADH1B, ADRB2, AGTPBP1, AMIGO2, ANXA1, APOC1, APOE, AQP1, AREG, ARMCX1, ARPC2, ASCL1, ASS1, ATF3, ATP1A2, AZIN1, BAMBI, BEX1, BIRC2,
BPHL, C7, CALHM2, CD52, CD8A, CDC20, CDH3, CDO1, CEACAM5, CEACAM7, CGRRF1, CIAO3, CLEC3B, CLIC5, COA1, COLEC11, COMMD8, COX5A, COX7A2L, CRABP1, CRABP2, CST1, CSTA, CX3CR1, CXCL12,
CXCL2, CXCL3, CXCL5, CXCL8, CYB5A, CYB5R2, CYB5R4, CYBA, CYP17A1, CYP1B1, DCN, DHRS9, DLK1, DMAC2L, DNAJB9, DNAJC6, DSP, DUSP11, E2F3, ECM2, EFHD1, EHD3, ELOC, EMP1, EREG,
FABP4, FAIM2, FAM107A, FAM171A1, FAR2, FBP1, FERMT1, FGF9, FOSB, GABRP, GJA1, GMFB, GMFG, GOLT1B, GPR137B, GTPBP8, GZMH, HERPUD1, HEY1, HMGCR, HOPX, HS3ST1, HSD11B1, HSPA2, HTRA1,
IDI1, IER5, IFITM1, IL17RB, ITM2C, JADE3, JAM2, KIF14, KIF1A, KLF6, KLK10, KLK6, KRT23, LACTB2, LAMP3, LEFTY1, LHFPL6, LIMS1, LIPA, LMCD1, LPAR1, LPL, LRRC17, LSM1, LYPLA1,
MANF, MATN2, MEOX2, MFAP3L, MGP, MGST3, MLF1, MMP7, MNAT1, MRPL13, MRPL39, MRPS16, MSMO1, NCALD, NDRG2, NEBL, NPTX2, OPHN1, PADI2, PAPSS2, PAQR6, PCCA, PDLIM3, PECR, PEG3,
PELI1, PHLDA1, PLIN2, PLP1, PLPBP, PMP2, PPARG, PPBP, PPP1R16B, PRKCH, PRKD3, PSMD13, PTGDS, PTGIS, PTGS2, PTX3, RAB11FIP1, RAB29, RAB8B, RAP1B, RASGRP3, RASL11B, RBP1, RCAN1, RECQL,
RELN, RGCC, RHCG, RIDA, RUNDC3B, S100A2, S100A7, S100A8, S100A9, S1PR1, SAT1, SCD5, SCGB1D2, SCGB2A1, SCGB2A2, SEC61B, SELENOP, SELENOW, SERPINA3, SERPINA5, SERPINB1, SFRP4, SGCB, SIGIRR, SIX1,
SLC2A10, SLC35A5, SLC39A8, SLC44A1, SMAGP, SNRPG, SOX10, SPON2, SPRR3, SRGN, SRPX2, SSR3, STAC, SYT1, TAC1, TAGLN3, TEK, TFPI, THBD, THBS1, THBS2, THBS4, TIMM17A, TIMP2, TIMP3,
TMEM176A, TMEM176B, TNFAIP3, TNNT1, TOR1A, TOX, TP53I3, TUBA1A, TUBB2A, TUBB2B, TWIST1, TXNDC9, TYRP1, UCHL1, WIF1, YPEL5, ZIC1
